Organism: Homo sapiens
Source: Enrichr library Sciplex Drug Perturbation Signatures 2025
Set type: genes differentially expressed after treatment with a drug or compound
Resource: https://jaspar.elixir.no/

Up-regulated or higher (497):
BDP1, TANGO6, GOLGA2, ZDHHC5, DLGAP3, MACROH2A1, EZH1, VPS54, YARS1, UBR4, EHBP1, SMG7, MZT2A, AFDN, TFDP2, RPS6KC1, EEA1, MARK3, SNX6, DDI2, DMD, EIF3I, NOC2L, BRD4, PCNX4,
PRPF8, USP20, USP3, PDE4D, DMXL2, GMDS, TNRC6C, MORC2, KPNA6, DBN1, IL12RB2, ATP6V1A, TYW1B, CHAF1A, SEC24A, MFGE8, FBXW8, TMEM120B, RRP1B, ACTN4, GRIN2D, RALY, DENND5A, HIPK2, CLEC16A,
ETFA, FBXO11, TANGO2, CBL, WDR26, ECE1, GPATCH8, SNX25, JMJD1C, PEX26, SLC38A2, SCAMP4, VPS13B, COLGALT1, SIK3, TMOD3, RSRC2, DCAF5, BRIP1, CCDC14, TTL, RPL32, THOC2, NR1H3, SNX4,
SRPK2, PRKDC, ALDOC, AFG2A, FAM114A1, DOCK9, STRN3, SCAP, ATP9B, NCAPG2, RMDN3, PSMF1, DNAJB6, PABPC1, FNBP4, INTS6L, ANXA7, ORAI2, R3HCC1L, THRB, TMEM135, CFAP70, MARCHF7, CTNNAL1, FOXK2,
STYXL1, CLSTN1, KDM6A, VIRMA, RBM3, SMAD2, ELP4, LMBR1L, MASTL, SREK1IP1, TRAPPC9, ARIH1, PI4KA, GNAS, PTPN4, NRF1, TARS1, SEC63, AARS1, TNIK, DIDO1, ASH2L, RAD18, SLC25A42, PTDSS1,
PHF21A, MORC3, UBN1, UBA6, SSBP1, IDI1, NBEAL1, FAM222B, STAU2, MON2, MOB1B, TMEM165, FAM178B, PIK3C3, DHX36, FAM13A, MCAM, STAU1, ZCCHC7, ELP2, ERBIN, NRXN3, DNAJC1, EXT2, UBE2G1,
TAF15, IPO11, GIT2, USP47, VPS41, AAK1, TNPO3, CEP83, OLA1, PRRC2B, DAG1, MAP4K4, SAMD8, RORA, ATXN2, SUPT16H, ELOA, ERC1, TMPO, IP6K1, C2CD3, GNGT1, OCIAD1, ZKSCAN1, SLX4IP,
GLG1, ZFAT, ASXL2, TRAM2, CMBL, BICD1, TRPM7, SRPK1, ABL1, PPARA, LEPROTL1, UBR3, SIRAL2, SCAF1, LRPPRC, CLASP1, HDDC2, SKIC8, MTOR, USP40, CPPED1, MYO16, METTL8, FLNB, XPO6,
STK17A, ZNF106, RALA, SMU1, TM9SF3, PLD3, ADGRE5, CUX1, TGFB1, PTCD3, MBOAT7, AGAP3, SUCLG2, PLOD1, ENOSF1, NAV1, MBNL1, FLNA, PCDH9, MPHOSPH9, MAST2, CASS4, ZSWIM6, MKLN1, TTC3,
MAP3K1, BCR, POFUT3, CUL1, DENND4C, DIAPH3, TMEM161B, MAP4, ETFDH, TAX1BP1, SNX24, ARMH4, ACBD3, RPS25, EIF4G3, PPP2R2A, NLRP1, ACIN1, PDSS1, PAFAH1B1, MAP7D1, DNAJA3, COP1, ACTR2, RABGAP1L,
UNC13D, ANKS6, TOPBP1, BIRC6, PDE7A, HOMER1, ZNF440, SLC2A13, DENND1A, UHMK1, KIF2A, GYPE, CYTH3, INVS, BCL2L13, ADAMTS14, RAB5A, ACOT9, GOLM2, CASP9, SACK1D, HROB, DNAH14, ISYNA1, SH2B3,
AZIN2, GABPB1, ARHGAP6, ZFPM2, IDH2, LTBP1, PPIG, XXYLT1, ZMYM4, ASCC1, HADHA, TENM1, HIP1, DPY19L3, UBE2H, ELF2, CDC14A, ATG5, PLOD3, WDR43, ZNF207, ATP5F1B, EIF2B3, MAGI3, UVRAG,
RSL1D1, RSF1, RBFOX2, IMMP2L, UBXN7, SLC35B4, AIFM1, TRIM33, DNPEP, DIP2B, ZNF124, TRIP12, TM9SF2, KLHDC10, TBX19, SMURF2, MTCH2, NSUN2, SRSF4, SLTM, RPS2, DBF4B, GALK2, LRBA, COX6A1,
NFATC3, CNTNAP2, UGGT1, FAM193B, DNAJB14, NUP153, ERCC3, RPL13A, SS18L1, PDXDC1, MAN1A1, PI4KB, PKN2, KPNA4, TMC6, LARP4B, PFKFB3, RNF4, CCDC12, STEAP1B, PIGN, RAB31, POLK, SPRED2, SSR2,
SNU13, PSMD5, UQCRH, UQCC1, NOL8, POTEF, ZKSCAN8, PIH1D1, COX5A, RAD51B, TAOK3, EYA3, CMC4, PMM2, AFG1L, DNAJC11, MMADHC, SLC25A17, TBC1D5, RAI14, CTTN, STRBP, IGBP1, LMTK2, IGF2BP1,
GGA1, TFB2M, SERPINB9, KIF16B, PHYKPL, SFMBT2, FANCA, ZDHHC3, RABEP1, KDM2A, GFM1, RAB1A, PTGES2, CUL4A, PMEPA1, RHAG, UFD1, RERE, MED14, EXOC4, SETD1B, FLOT2, RAPGEF1, NACC1, TTC17,
RPL23A, ITGA5, RBM20, RPL31, NUCB1, RPL7L1, ASCC3, PRPF40B, ADGRB3, ICE2, KLHL24, TRIP11, ARHGAP35, FKBP5, PRDM2, USP8, XPO4, ANKRD17, ZNF100, SMG5, PDXK, PHPT1, FBXL17, DFFA, PPM1B,
MTREX, N4BP2L2, PHTF2, STIL, GTF2IRD1, NPLOC4, ITCH, STAT3, SENP6, SORT1, PRKD3, RAB40C, UBE4B, CPSF4, ATP5F1C, UBE2E3, CSGALNACT2, PAXIP1, DRC8, PA2G4, LONP2, RIC1, ZBTB11, KIAA0232, YTHDF3,
GPC5, CSMD1, ABCC1, ZFPM1, SSRP1, TNRC18, CCT8, MRTFA, PTK2, NIPSNAP2, ZNF195, RSRP1, SH3BP5, RAB3GAP2, CSE1L, CD2AP, DARS1, CLIP2, CHEK2, ZNF609, SKA2, CTDSPL, ZNF804A, TP53BP1, ZNF644,
SF3B1, MFSD11, GDA, AHI1, PHIP, ZFAND3, RUSC2, DDX56, EPHB4, GMPR, CAMTA1, SUCLG1, CEP192, CCDC88A, DOCK8, RBM33, IPO9, NOLC1, FLNC, RNF40, CHCHD3, MAPKAPK2

Down-regulated or lower (499):
AAGAB, ABCA3, ABHD2, ACBD6, ACLY, ACSL3, ACSL4, ADAMTS3, ADARB1, ADCY7, ADGRV1, ADSS2, AGO1, AHCTF1, AHCYL1, AHNAK, AIG1, AK1, AKAP9, ANGPT1, ANK1, ANKRD11, ANKRD12, ANKRD27, ANKRD28,
ANLN, ANO10, ANP32B, ANTXR2, AP2M1, AP3B1, ARFGEF2, ARHGAP11B, ARHGAP21, ARID3A, ARL15, ATAD3A, ATG4B, AURKA, BACH2, BAZ1B, BCAS3, BCL2L1, BHLHE40, BICRAL, BIN3, BLTP3A, BMP2K, BPTF, BRAF,
BRD8, BRF1, BRWD1, BSDC1, BSG, BST2, BUB1, CAPNS1, CASK, CCDC57, CCNI, CCSER1, CCT3, CCT5, CD164, CD55, CD81, CDC27, CDC73, CDIN1, CDK12, CDK13, CDKAL1, CENPC, CENPE,
CEP104, CERT1, CFAP251, CHD1, CHD4, CHD7, CHD8, CKB, CLASP2, CLINT1, CLIP1, CLTC, CMIP, CMPK1, CNKSR3, CPEB4, CPED1, CR1L, CRCP, CREBBP, CRPPA, CSDE1, CSNK1G2, CST3, CTCFL,
CTDSPL2, CTNNA1, CTNNB1, CUL2, CUTA, CWF19L2, CYB561, CYP20A1, DCAF10, DCAKD, DCHS2, DDOST, DHRS7B, DHX29, DHX9, DIAPH1, DIS3L2, DKC1, DLG1, DMXL1, DNAH8, DNM2, DNMT1, DNMT3B, DST,
DTNBP1, DYNC2I1, EIF1, EIF2S3, EIF4E, EIF4G1, EIPR1, ELOF1, ELOVL5, EML4, ENO1, ENPP3, EP300, EPB41, EPRS1, ESRRA, ETF1, EVL, EXOSC10, EXPH5, EZR, F8, FAF1, FAM168A, FANCC,
FBH1, FBXL18, FBXL20, FBXO17, FBXO34, FBXO42, FDPS, FGD6, FHIT, FKBP15, FKRP, FNDC3B, FOXJ3, FUBP3, FUS, G3BP1, GALM, GATA1, GATA3, GBE1, GDPD1, GGNBP2, GLUL, GMPS, GNAQ,
GOLGA3, GON4L, GPHN, GPHRA, GRID1, GRK3, GSPT1, HBE1, HBG1, HBG2, HCFC1, HDAC8, HEATR1, HERC2, HIF1A, HMGB1, HNRNPC, HNRNPH1, HNRNPLL, HNRNPR, HNRNPUL1, HP1BP3, HPCAL1, HSP90AA1, HSP90B1,
HSPA5, HSPA8, HSPA9, ICE1, IGF1R, IGF2BP2, IGFBP5, ILF3, IQGAP1, ITFG1, ITGB1, ITGB3BP, ITPR1, KAT6A, KCNQ5, KDM4B, KDM5A, KDM5B, KHDRBS1, KIDINS220, KIF14, KIF20B, KIF2C, KMT2C, KMT2E,
KNL1, LARP1, LARS1, LBR, LCORL, LDLR, LEPROT, LONP1, LPIN1, LRP12, LRRFIP1, MAP1B, MAP3K2, MAP3K5, MAVS, MCM9, MED13L, MEIS2, MESD, MFN2, MFSD8, MGAT5, MIA3, MICAL2, MICU2,
MIPOL1, MIS18BP1, MLEC, MOB3B, MRPS25, MRTFB, MSL2, MTDH, MTHFR, MTR, MYB, MYCBP2, MYH10, MYO19, MYO9B, N4BP2, NAP1L4, NBAS, NCAM2, NCOA1, NCOA7, NCOR2, NDC1, NEDD4, NEDD4L,
NETO2, NFAT5, NFATC2, NFE2L2, NFIA, NMU, NOL4L, NOP56, NOP58, NR3C1, NR6A1, NSD1, NSD3, NUDT3, NUP107, NUP155, NUP210, OGA, OGFOD1, OR8A1, ORC3, ORC5, OSBPL8, PAICS, PARD3B,
PCLAF, PCM1, PCSK7, PCYOX1, PDE8A, PDPK1, PDZD8, PFKL, PHACTR4, PHF14, PHKB, PIAS1, PICALM, PIK3CA, PIP4K2A, PITPNB, PLCB1, PLEKHA5, POU2F1, PPM1D, PPP1CB, PPP1CC, PPP4R3A, PPP6C, PPP6R2,
PPRC1, PRDM10, PRDX5, PRELID2, PRKCA, PRKCB, PRRC2C, PSEN1, PSME4, PTER, PTPN7, PUS7, R3HDM1, R3HDM2, RAB28, RABGAP1, RANBP1, RANBP2, RAP1GDS1, RBM15, RBM6, RBSN, REV3L, REXO1, RFX7,
RHBDD1, RHEB, RHOBTB3, RNF115, RNF168, RPL15, RPL22, RPLP0, RPS11, RPS12, RPS18, RPS5, RPS6KA5, RPS8, RSRC1, RUNX1, SAFB, SAPCD2, SBF2, SCAMP3, SCARB2, SEC13, SELENOI, SELENOS, SEMA3A,
SERBP1, SESN2, SETDB2, SF3B3, SIK2, SIPA1L1, SIRT1, SKAP2, SLC20A1, SLC22A4, SLC25A21, SLC30A6, SLC35D4, SLC35E2B, SLC38A1, SLC39A11, SLC39A6, SLC5A3, SLC6A6, SLMAP, SMARCA4, SMARCC1, SMC1A, SMIM14, SMURF1,
SMYD3, SON, SPIDR, SQLE, SRP72, SRRM2, SRSF10, SSBP3, SSR1, ST3GAL3, ST6GAL1, ST7L, STAT5A, STK24, STON2, STXBP5, SUCO, SUZ12, SYNRG, SYTL2, TAF1, TAF12, TANC2, TASOR2, TBCK,
TCAIM, TES, TFCP2, TFRC, TGOLN2, TIMP1, TLN1, TMCC1, TMEM116, TMEM230, TMEM267, TMSB10, TOMM6, TOP1, TOP6BL, TPI1, TPM3, TPR, TRA2A, TRIM24, TRIM4, TRIM5, TRIM56, TSEN2, TUBB,
TXNIP, UBE3A, UBE3C, UBR1, UBR5, UBTF, UEVLD, UPF3B, UQCRC2, UROS, USP12, USP32, USP6NL, VAPA, VIM, VPS13A, VPS53, VWA8, VWDE, WASF2, WDR33, WDR70, WIPF2, XPO1, XRN1,
XYLB, YBX1, YES1, YWHAB, YWHAG, YWHAQ, YWHAZ, YY1, YY1AP1, ZC3H3, ZC3HC1, ZDHHC14, ZEB2, ZMYND8, ZNF121, ZNF148, ZNF175, ZNF274, ZNF292, ZNF3, ZNF33A, ZNF394, ZNF721, ZRANB3

Gene list: K562 MC1568 1ΜM 24H
